Organism: Homo sapiens
Source: Enrichr library LINCS L1000 Chem Pert
Set type: genes differentially expressed after treatment with a drug or compound
Resource: https://clue.io/

Up-regulated or higher (73):
- BCL2 (BCL2 apoptosis regulator)
- DTNA (dystrobrevin alpha)
- CLOCK (clock circadian regulator)
- ZNF787 (zinc finger protein 787)
- PPFIBP2 (PPFIB scaffold protein 2)
- SULT1E1 (sulfotransferase family 1E member 1)
- SUGCT (succinyl-CoA:glutarate-CoA transferase)
- NEMP1 (nuclear envelope integral membrane protein 1)
- GAPDH (glyceraldehyde-3-phosphate dehydrogenase)
- IPO9 (importin 9)
- CDH3 (cadherin 3)
- COMMD8 (COMM domain containing 8)
- IVD (isovaleryl-CoA dehydrogenase)
- NAV2 (neuron navigator 2)
- KCNF1 (potassium voltage-gated channel modifier subfamily F member 1)
- CA4 (carbonic anhydrase 4)
- OSM (oncostatin M)
- ALDH18A1 (aldehyde dehydrogenase 18 family member A1)
- KDM4B (lysine demethylase 4B)
- PATJ (PATJ crumbs cell polarity complex component)
- ITGA2B (integrin subunit alpha 2b)
- PTK2B (protein tyrosine kinase 2 beta)
- MARS1 (methionyl-tRNA synthetase 1)
- PPIA (peptidylprolyl isomerase A)
- NUP214 (nucleoporin 214)
- ERLIN1 (ER lipid raft associated 1)
- PMAIP1 (phorbol-12-myristate-13-acetate-induced protein 1)
- GART (phosphoribosylglycinamide formyltransferase, phosphoribosylglycinamide synthetase, phosphoribosylaminoimidazole synthetase)
- NR0B2 (nuclear receptor subfamily 0 group B member 2)
- FAM234B (family with sequence similarity 234 member B)
- HDAC6 (histone deacetylase 6)
- SFRP1 (secreted frizzled related protein 1)
- ZNHIT6 (zinc finger HIT-type containing 6)
- FAH (fumarylacetoacetate hydrolase)
- RGS9 (regulator of G protein signaling 9)
- IDS (iduronate 2-sulfatase)
- DHRS2 (dehydrogenase/reductase 2)
- CBLL1 (Cbl proto-oncogene like 1)
- ZNF783 (zinc finger protein 783)
- MYO10 (myosin X)
- IRS4 (insulin receptor substrate 4)
- ABR (ABR activator of RhoGEF and GTPase)
- DNMT1 (DNA methyltransferase 1)
- IFRD1 (interferon related developmental regulator 1)
- JUN (Jun proto-oncogene, AP-1 transcription factor subunit)
- LOX (lysyl oxidase)
- HAVCR1 (hepatitis A virus cellular receptor 1)
- CPA2 (carboxypeptidase A2)
- LILRB3 (leukocyte immunoglobulin like receptor B3)
- IL16 (interleukin 16)
- NOS3 (nitric oxide synthase 3)
- ZNHIT2 (zinc finger HIT-type containing 2)
- FSHR (follicle stimulating hormone receptor)
- CCND2 (cyclin D2)
- TNFRSF11B (TNF receptor superfamily member 11b)
- ADRA1A (adrenoceptor alpha 1A)
- OGFRL1 (opioid growth factor receptor like 1)
- CYTH1 (cytohesin 1)
- BTF3P11 (basic transcription factor 3 pseudogene 11)
- BAZ2A (bromodomain adjacent to zinc finger domain 2A)
- DYNC1LI2 (dynein cytoplasmic 1 light intermediate chain 2)
- H2BC8 (H2B clustered histone 8)
- ZNHIT3 (zinc finger HIT-type containing 3)
- ZNF79 (zinc finger protein 79)
- NR0B1 (nuclear receptor subfamily 0 group B member 1)
- PVALB (parvalbumin)
- HNRNPA3 (heterogeneous nuclear ribonucleoprotein A3)
- HHEX (hematopoietically expressed homeobox)
- PDE4DIP (phosphodiesterase 4D interacting protein)
- EIF3M (eukaryotic translation initiation factor 3 subunit M)
- ASAP2 (ArfGAP with SH3 domain, ankyrin repeat and PH domain 2)
- RANBP3 (RAN binding protein 3)
- ACTL8 (actin like 8)

Down-regulated or lower (76):
- AAK1 (AP2 associated kinase 1)
- ABHD5 (abhydrolase domain containing 5, lysophosphatidic acid acyltransferase)
- ABL1 (ABL proto-oncogene 1, non-receptor tyrosine kinase)
- ACOT9 (acyl-CoA thioesterase 9)
- ADAMTS7 (ADAM metallopeptidase with thrombospondin type 1 motif 7)
- ADGRE5 (adhesion G protein-coupled receptor E5)
- ADH5 (alcohol dehydrogenase 5 (class III), chi polypeptide)
- AGL (amylo-alpha-1,6-glucosidase and 4-alpha-glucanotransferase)
- ALMS1 (ALMS1 centrosome and basal body associated protein)
- ANO10 (anoctamin 10)
- ARL4D (ARF like GTPase 4D)
- ASIC2 (acid sensing ion channel subunit 2)
- ASPH (aspartate beta-hydroxylase)
- ATP5MJ (ATP synthase membrane subunit j)
- ATP6V0C (ATPase H+ transporting V0 subunit c)
- BBIP1 (BBSome interacting protein 1)
- BCAT1 (branched chain amino acid transaminase 1)
- CALM1 (calmodulin 1)
- CALU (calumenin)
- CAPRIN2 (caprin family member 2)
- CASP10 (caspase 10)
- CBFA2T2 (CBFA2/RUNX1 partner transcriptional co-repressor 2)
- CCDC181 (coiled-coil domain containing 181)
- CDH2 (cadherin 2)
- CENPS (centromere protein S)
- CLTCL1 (clathrin heavy chain like 1)
- CNOT6 (CCR4-NOT transcription complex subunit 6)
- COG7 (component of oligomeric golgi complex 7)
- CRIPT (CXXC repeat containing interactor of PDZ3 domain)
- CYB5B (cytochrome b5 type B)
- CYP3A43 (cytochrome P450 family 3 subfamily A member 43)
- DCTN5 (dynactin subunit 5)
- DSN1 (DSN1 component of MIS12 kinetochore complex)
- EAF2 (ELL associated factor 2)
- ENOPH1 (enolase-phosphatase 1)
- EPHA3 (EPH receptor A3)
- ERLIN1 (ER lipid raft associated 1)
- FN1 (fibronectin 1)
- FNBP1 (formin binding protein 1)
- GABRA6 (gamma-aminobutyric acid type A receptor subunit alpha6)
- GAR1 (GAR1 ribonucleoprotein)
- GFPT2 (glutamine--fructose-6-phosphate transaminase 2)
- GH1 (growth hormone 1)
- GHRHR (growth hormone releasing hormone receptor)
- GMDS (GDP-mannose 4,6-dehydratase)
- GOLGA2 (golgin A2)
- GRB10 (growth factor receptor bound protein 10)
- H3C11 (H3 clustered histone 11)
- HCG4B (HLA complex group 4B)
- HNRNPH2 (heterogeneous nuclear ribonucleoprotein H2)
- HNRNPH3 (heterogeneous nuclear ribonucleoprotein H3)
- HOXB8 (homeobox B8)
- HSPH1 (heat shock protein family H (Hsp110) member 1)
- IGFBP1 (insulin like growth factor binding protein 1)
- IGFBP2 (insulin like growth factor binding protein 2)
- IGHM (immunoglobulin heavy constant mu)
- ITGA8 (integrin subunit alpha 8)
- KCNK1 (potassium two pore domain channel subfamily K member 1)
- MELK (maternal embryonic leucine zipper kinase)
- MICALL1 (MICAL like 1)
- MIF (macrophage migration inhibitory factor)
- MYO1F (myosin IF)
- NQO2 (N-ribosyldihydronicotinamide:quinone dehydrogenase 2)
- PDIA6 (protein disulfide isomerase family A member 6)
- PNKP (polynucleotide kinase 3'-phosphatase)
- PPIL2 (peptidylprolyl isomerase like 2)
- RAB11FIP2 (RAB11 family interacting protein 2)
- RIMS2 (regulating synaptic membrane exocytosis 2)
- RNH1 (ribonuclease/angiogenin inhibitor 1)
- RPP38 (ribonuclease P/MRP subunit p38)
- SLC35F6 (solute carrier family 35 member F6)
- TBP (TATA-box binding protein)
- TIMM9 (translocase of inner mitochondrial membrane 9)
- TJP1 (tight junction protein 1)
- VAMP3 (vesicle associated membrane protein 3)
- VCAN (versican)

Set: CPC006 SKM1 6H-azd8055-10.0
